Hydroxyurea_NCI-H460
Homo sapiens, Harmonizome dataset Tahoe Therapeutics Tahoe 100M Perturbation Atlas

Hydroxyurea perturbation in NCI-H460 cell line (Tahoe Therapeutics)

Set type: drug perturbation
Association: gene-drug perturbation associations by differential expression of gene following drug perturbation
Measurement: gene expression by RNA-seq

Increased expression (100):
NAMPT EFNA5 CXCL8 TRIO NEK7 RTN4 ELL2 AGFG1 GBE1 SPAG9 GDA TXNRD1 RASSF8 EPB41L3 CDH11 ATP13A3 HSPA5 ESYT2 DCBLD2 HIF1A BIRC6 FNDC3B TM4SF1 CRIM1 PTPN12
NUP58 ZEB2 USP3 OGA FLNB UBA6 ERRFI1 NBAS FAM13A KMT2E PTEN PUM2 ZNF292 SRGAP1 NCKAP1 MDM2 KDM6A LIMCH1 RICTOR ERO1A CARD16 ITPRID2 AKT3 AVL9 TNPO1
BTAF1 GOLGA4 KMT2C PSME4 WDR43 ANXA5 HELZ GPRC5A RBPJ RNF145 USP9X COG5 TFPI SAMD4A ITGB1 ENAH WAC CDC73 CTSC ANKRD28 TBC1D8 COL4A6 CD109 PSMD14 PPP2R2A
USP34 BRWD3 ADAM17 MAP3K2 DPY19L1 ADAM9 ARRDC3 PTK2 SERPINB2 RUNX1 SUCO RBM39 RAP1B ECPAS TSC22D2 BMERB1 AHCTF1 ANKRD17 OLA1 PICALM DDX3Y TCERG1 PDPK1 NGLY1 BZW1

Decreased expression (100):
PDE4D, CD55, PDE3A, PDE10A, TMSB10, GAPDH, DPP10, PITPNC1, COL5A2, NALF1, FN1, P3H2, PRKN, VIM, TPT1, PSD3, LSAMP, CDH13, FTL, RPLP1, RPS6, DST, ZC3HAV1, MAML3, ADGRD1,
PLCB1, PLEKHA5, BASP1, PM20D1, RPL31, PTMA, RPS19, MT2A, RPL37A, RPL35A, HSP90B1, KIAA0825, VCL, PTPRM, PCBP3, ANTXR1, RPL12, PRELID2, ACTG1, RPS8, RAD51B, PCDH15, RPL26, RPL19, SPOCK1,
CADM2, PDE7B, IMMP2L, SMYD3, RPS24, WARS1, RPS23, NCKAP5, RPS27A, RPH3AL, GNAS, RPL9, ADARB2, ATP1B3, CACNA2D3, SOX4, RPLP2, RPS29, INTS6, AGAP1, RPS4X, DOCK5, CHL1, RPL37, RPL36,
RPS21, MAP7, RPL23, RPL34, CYP1B1, RPS3, HSP90AA1, RPL7A, RPL11, IFIT3, RTN1, SQSTM1, RIGI, SMOC1, ITPK1, RPS14, DYNC1H1, RPS12, AUTS2, EPHA4, CTNND2, SLC39A8, CUX1, AEBP2, AGTPBP1
